Organism: Homo sapiens
Source: ChEA3 benchmark signatures
Content: genes that go up after a single transcription factor is knocked out, knocked down or overexpressed (GEO study)

Genes (374):
AAK1 ABCC4 ACTB ACTG1 ADAM9 ADCY9 AFAP1L2 AGO2 AGR2 AHNAK2 AKAP12 AKT2 ALYREF ANP32E ANPEP ANTXR1 ANXA2 APLP2 APOE APP ARHGEF12 ARID1B ARL4C ARL6IP1 ARSI
ASAP2 ASPM ATP11C ATP13A3 ATP1B1 ATP5F1B ATRX B2M B3GNT5 BAHCC1 BASP1 BIRC2 BIRC3 BLTP2 BMAL2 BSG BUB3 CALU CAND1 CANX CAPNS1 CAVIN1 CBL CCDC88A CCT2
CD109 CD24 CD59 CDC50A CDCP1 CDV3 CFL1 CHML CITED2 CLASP1 CLIC4 COL18A1 COL1A1 COPB1 CS CSE1L CYCS CYP1B1 DDB1 DDX3X DDX5 DDX6 DHX9 DKK3 DLGAP3
DNAJC10 DNMT1 DPY19L1 DSP DST DSTN DYNC1H1 ECE1 EEF1A1 EEF1B2 EEF1D EEF2 EGFR EIF3F EIF4E2 EIF4G1 EIF5B ELOVL5 EML4 ETS2 EZR F2R FAAP100 FAM120A FAR1
FBL FBXO17 FBXO27 FKBP1A FLNA FNDC3A FUS G3BP2 GALNT10 GALNT18 GALNT2 GANAB GDI2 GLO1 GNAS GNB1 GNS GOLGA4 GTF2I HACD2 HERC4 HIF1A HIPK3 HLA-A HMGB1
HNRNPA2B1 HNRNPD HNRNPH1 HNRNPU HNRNPUL1 HNRNPUL2-BSCL2 HOMER2 HPS3 HS2ST1 HSP90AA1 HSP90B1 HSPA8 HSPB1 HSPD1 HUWE1 HYOU1 IARS1 ICMT IDS IGF2R IL6ST ILF3 ILK INPPL1 IPO11
IQGAP1 IRAK1 ITGA2 ITGA5 ITGB1 ITGB5 ITPR3 JAK1 KIF11 KIF5B KPNA1 KPNA4 KPNB1 KRR1 KRT19 LAMTOR1 LDHA LDHB LGALS1 LMNB2 LSM14A LTBP2 LYPLA1 MACF1 MALL
MAPRE1 MATR3 MED29 MET MFGE8 MICAL2 MICB MKNK2 MOGS MORF4L2 MT-CO2 MT-ND1 MT-ND2 MT-ND3 MT-ND4L MT-ND5 MT2A MTPN MTRNR2L1 MTRNR2L12 MTRNR2L8 MXRA8 MYBL1 MYH9 MYO1B
MYO1E NAMPT NCEH1 NCOR1 NDC1 NF1 NFE2L1 NID1 NME2 NOMO3 NPTN NRAS NT5DC2 NUCLEOLIN NXN OGDH OSGIN2 OSTM1 P4HB PABPC1 PADI2 PAFAH1B2 PANK3 PAPOLA PDCD11
PDE5A PDIA3 PDIA4 PDIA6 PERP PFN1 PGAM5 PGK1 PGM2L1 PHLDA1 PHTF2 PJA2 PLCE1 PLCXD1 PLEC PLEKHB2 PLEKHG2 PLOD2 PLXNB2 POGLUT3 POLR1A POM121C POMGNT1 POMZP3 PPIA
PPP1CC PPP1R14B PRC1 PRELID1 PRKDC PRMT5 PRRC2B PRRC2C PRSS23 PSMD1 PTBP3 PTP4A1 PTPN14 PTPRJ PURB PYGB QKI RABL6 RAD50 RANBP2 RAP1B RBM15B RDX REV3L RHOBTB3
RHPN2 RNPS1 RPL36AL RPL41 RPL7 RPL8 RPLP0 RPLP1 RPLP2 RPS18 RPS2 RPS24 RPS3 RPS3A RPSA RTF1 RTN4 RUVBL2 S100A6 SBNO1 SCAMP1 SCGB1D1 SEC61A1 SEC63 SEL1L
SEPTIN6 SGTA SH3GLB1 SHC1 SLC12A7 SLC16A3 SLC20A1 SLC25A5 SLC25A6 SLC35F2 SLC41A1 SLC4A2 SLC4A7 SLC5A3 SNRNP200 SP3 SPCS2 SPINT2 SRP9 SRPRA SS18 SSH1 STAG2 STAT3 STEAP3
SUN1 SUPT16H SURF4 SYTL2 TACC2 TAGLN2 TAOK1 TEAD1 TGFBI THOC2 TIMM50 TLN1 TM9SF3 TMEM123 TMEM245 TMEM41A TMSB10 TMSB4X TNRC6A TPM1 TPM2 TPM4 TRIB2 TRIM28 TRIO
TSPAN13 TTC3 TUBB2A TUBB4B TUBB6 TXNDC5 U2AF2 UACA UBB UBE2G2 UBTF VPS13C WDR6 WNK1 WSB2 XPO1 YBX1 YWHAH YWHAQ ZBED5 ZC3H11A ZDHHC20 ZFR ZYX

Experiment: TCF7L2 SIRNA PANC1 HUMAN GSE63776 RNASEQ UP
